Organism: Homo sapiens
Source: Enrichr library L1000 Kinase and GPCR Perturbations
Set type: genes differentially expressed after knockdown, knockout, mutation or overexpression of the named gene
Resource: https://clue.io/

Up-regulated or higher (300):
ABCD1, ACO2, ACTL7A, ACTR5, ADAM3A, ADAMTS12, ADRB3, AGAP2, ALPK1, ANGPTL8, AP3S1, ARHGEF15, ARHGEF17, ASB8, ASIC2, ATP5F1D, ATP6V1B1, AVPR1B, BCL2, BOK, C19orf73, CA7, CABP2, CACNA1F, CACNA1H,
CACNG2, CADM3, CAMK2A, CCDC33, CCDC40, CCDC57, CCDC87, CCL25, CCR4, CD2BP2, CDKL5, CEP41, CFAP74, CHAT, CHRNA4, CHRND, CHST4, CIITA, CLTCL1, CMTR1, CNTFR, COA4, COLEC12, COPS4, CRACDL,
CRHR1, CRTAC1, CRYBB2, CSNK1G1, CTAG2, CYSLTR1, CYTH2, DAPP1, DCLK2, DDO, DGCR2, DIO2, DISC1, DMWD, DOT1L, EEF2, EFNB1, EIF3K, EIF4E2, EIF5A, ELL, EMX1, EPS15L1, F11R, FAM90A1,
FARS2, FBXL18, FBXL7, FBXL8, FGF22, FILIP1L, FKBP4, FLT4, FRMD1, FSTL4, G6PC2, GABRD, GAST, GBX1, GEMIN7, GFOD2, GHRHR, GJC2, GKN1, GNAT1, GNB1L, GNB3, GNL1, GNRH2, GPR132,
GPR161, GPR162, GPR21, GRAP2, GRIN1, GRM4, GUCY2D, H3C2, H4C7, H6PD, HAMP, HBBP1, HEG1, HHLA1, HOXA6, HPCA, HRH3, HTR3B, HTR4, HYI, IDH2, IDS, IFNA7, IFNA8, IGL,
IGSF9B, IL11RA, IL18BP, IL25, IL36R, INHBC, INSRR, IQGAP1, ITSN1, IVD, JAK3, JPH2, KCNA6, KCND3, KCNJ5, KCNQ1DN, KCNQ3, KCNS1, KCTD20, KCTD5, KIR2DL4, KIR2DS3, KIR2DS4, KIR3DL3, KLHDC2,
KLRG1, KRT19P2, LDOC1, LILRA5, LINC00574, LINC01565, LLGL1, LOC100130741, LOC100134713, LOC100272228, LOC100507619, LOC399904, LRIG2, LZTS1, MADD, MAP2K7, MAPKAPK5-AS1, MASP1, MC1R, MC3R, MECP2, MED20, MED22, MED27, MGC2752,
MIER2, MMP17, MORC2, MRPS18A, MTNR1A, MTOR, MTRF1L, MUM1, MYH7, MYO15A, NAGA, NDUFV2, NEU3, NEUROD6, NFRKB, NHERF4, NOS1, NPFF, NPFFR1, NPHP4, NR1H2, NR2F6, NRIP2, NRXN3, NTN3,
NTNG1, OCM2, OPRK1, OR10H3, OR2F1, OSBPL10, P2RY6, PAPPA2, PAX3, PAX7, PCCA, PCDHA5, PCDHB17P, PDE4A, PDE6G, PDHX, PDIA2, PDX1, PF4V1, PLA2G1B, PLEKHA6, PLEKHG3, PNPLA2, PODNL1, PPP1R12B,
PPP1R37, PRAMEF10, PRAMEF11, PRAMEF12, PRDM11, PRKAR2B, PRLH, PRPH2, PRY, PTPRU, PVT1, RAB3GAP1, RARS1, RASGRF1, RCVRN, RPUSD2, RSU1, S100A5, S1PR2, SAMD4B, SCAI, SCNN1A, SHC3, SHH, SIGLEC9,
SLC10A2, SLC35E1, SLC43A3, SLC7A10, SMAD3, SMC5, SMO, SPIN2A, SPTB, SRF, SRP14, SSTR3, STAT5A, STON1, TAB1, TAF1C, TASL, TBX10, TCP10L, TEX13B, TF, THPO, THRA, TMEM74B, TMEM8B,
TOM1L2, TRHR, TRIM21, TRIM46, TRPC2, TSNAXIP1, TTC12, TTC22, TTC38, TUBA3C, TUBA8, TXNIP, UBTD1, UNC13A, UPK2, VENTX, WHRN, WNT6, ZBTB22, ZC3H7B, ZKSCAN5, ZNF205-AS1, ZNF345, ZNF768, ZNF778

Down-regulated or lower (300):
MSL2, RNF126, ASPH, HNRNPDL, KPNA5, MLST8, CCNK, RPL14, PGM1, SPTBN1, COA1, PAK4, STUB1, SYNE1, EIF3F, TLK1, SLC25A40, SARAF, SLC35B1, TIPIN, NDRG3, HNRNPF, SLC2A1, DBR1, PPIEL,
DEXI, CACTIN, COL4A4, PGGT1B, MAP6D1, LANCL2, DDAH1, CCNT2, MDH2, DARS2, ATMIN, ZNF174, RNF141, CELSR3, PUF60, ARIH2, APOL6, TIMELESS, MLH1, TMC5, EIF5, TRAPPC3, ACSM1, ANXA7, ATP1B1,
PALS1, DDX3Y, KCNC2, IARS1, ATP8A2, BMPR1B, LIMD1, ANXA11, HNRNPK, ADAP1, LDLR, ABCA12, MRPS12, TBL1Y, EIF2B1, IDI2-AS1, IDH1, UBE2E1, EXOSC1, NACA2, MDM4, RPS23, SLCO5A1, PGAP6, APTX,
RPL39, VBP1, SLC39A9, SNX3, ATP6V0A4, NDUFAF5, RNF10, SP3, ARGLU1, ELK4, AZI2, DOCK9, SRSF7, MROH9, COX5A, ADM, BRIX1, TIMM23, TRMU, PACS2, PYCR1, UBN1, TRA2B, ANKRD40, TNIP3,
IL22RA1, TUBGCP5, ZMYM3, PC, GALNT7, CT55, NOP10, CCDC85B, ATP6AP1, FAU, TCF15, HEXIM1, ATG101, VIM, PRKAB1, VIPAS39, CLCC1, FAM168A, PROCR, UBOX5, TYRO3, AARS1, APOBEC3C, VPS26C, UQCC1,
GP6, VAC14, PELI2, PEPD, WDR43, NOP14-AS1, NME1, PCBP2, PLA2G3, CBL, USP25, CDK5, GABPB1, ATP5MC1, TBC1D22B, LRRFIP2, ORC2, SLC2A6, VTI1B, MYD88, AKR1B1, GLRX5, LMTK2, PIDD1, CENPS,
SMARCAL1, ENOPH1, FASTKD4, CKAP5, HLCS, RRP1B, MAX, RNMT, MCF2, CLPB, COPB2, CYP4F12, GPR85, SYT1, PNN, PDSS1, LMNA, NGDN, RABL3, CHRD, CUL4A, SFRP5, MEP1A, SIL1, SNX11,
OXA1L, ASAH1, PRKN, MEX3C, DCTN2, PHKA1, PROSER1, DNASE1L1, HAPLN2, UPF3A, IER3, PFN1, NARS2, WEE1, LGMN, LRPPRC, CCT5, DYRK1A, ZBTB7C, PRKY, HDGF, POP5, PMEPA1, FPR2, PAK2,
YY1AP1, ARL2, ALDH8A1, EIF4G2, BAZ2A, RAD51D, MON2, PBRM1, ITGB5, EXOG, CTLA4, EPB41L1, GTF2A1, PIN4, MDFI, WDCP, SELE, TAFAZZIN, SSR4, MNMIP1, PTGES, ZDHHC6, TAF15, SLC25A37, PFKFB3,
OXSR1, PSMC2, KCND2, RPS12, CYLC1, PAAF1, ARPC5, EVPL, DIMT1, HMGXB3, UTP20, CSK, UCHL1, MRPL13, TM9SF4, USP39, NUTF2, ELOVL1, GTF2H1, TSPAN3, PAPOLG, SON, HKDC1, ATXN3, ZNHIT3,
OCRL, FNBP4, HSPA9, COL4A3, XPO1, MRS2, ZMYM4, MLX, AVL9, SRSF3, PDK3, PIGC, KIF18A, BMP6, HUS1, CAPZA2, FDPS, NCBP1, NSL1, GFM1, ITSN2, PRAF2, POLR2L, RAN, ULK2,
CYTH1, PPIB, SNRNP27, ATP5ME, MRPS16, CD81, XRCC5, PPP1R8, GAA, CHST11, OSBPL3, FH, LMO7, TEX261, PDGFRB, CYP4F3, SLC38A6, IL2RG, YIF1A, APPBP2, KDM2A, ULBP1, RBBP4, POMT1, PLK4

Gene list: OPN3 knockdown 96h A549
